# KDM4A

Organism: Homo sapiens
Source: Harmonizome dataset LINCS L1000 CMAP CRISPR Knockout Consensus Signatures
Set type: gene perturbation
Association: gene-gene associations by differential expression of gene A following perturbation of gene B
Measurement: gene expression by L1000 assay

lysine (K)-specific demethylase 4A. This gene is a member of the Jumonji domain 2 (JMJD2) family and encodes a protein containing a JmjN domain, a JmjC domain, a JD2H domain, two TUDOR domains, and two PHD-type zinc fingers. This nuclear protein functions as a trimethylation-specific demethylase, converting specific trimethylated histone residues to the dimethylated form, and as a transcriptional repressor. [provided by RefSeq, Apr 2009] (NCBI Entrez Gene Database, 9682)

Increased expression (250):
GNAS TFPI2 LAMB1 GNG11 CAV1 ANXA3 MMP1 TGFBR2 XIC FABP4 ANXA1 SELENOP IFI16 PEG10 COL4A5 ARHGAP29 ADAMTS1 RGS5 ALB SOX11 PCCB PTK2 DEPTOR NELL1 GRK5
ALDH1A1 MGLL IGFBP5 PLAT MMP2 AREG ALDH7A1 LUM GULP1 L1CAM PXDN CD200 MMP3 LRRFIP1 DPYD LEPROT MECOM CIAO3 TIMM22 ASPH ADH1B TGFBI CALD1 ADGRG6 COBLL1
POLR2D IL6ST TM4SF1 OSBPL10 PDE10A GOLGA8A PLAAT3 CAV2 CLEC2B BEX4 GPX3 FADS3 ANPEP FLRT3 COL6A1 SEMA3C ZMIZ1 CDKN1C PNOC ITGA6 STON1 TGM2 MIR22HG PTGIS ARG2
WWC3 SLCO3A1 APOH APOB AMOTL2 SYNE3 SFRP1 GIMAP6 BTF3P11 BST2 YPEL5 CDC25B BTG1 EIF5B TMEM243 MET TIMP3 TRAM1 GPC3 LXN MFAP5 ATP5F1E AMIGO2 DEFB1 CDV3
TRIM22 MXRA5 PLIN1 ATP6V1D ADGRL4 SST ANAPC13 SLC3A1 BACH2 ZBED2 PDGFD GNAI1 LIMCH1 FRMD4B TPBG STC1 ITGA2 HACD2 AHNAK EHD3 FBXO21 GSTM3 CPE NDUFB4 MAGEA3
BICC1 MAN2A1 DNMT3A LY96 BCHE SPRY1 PTGER3 FOLR1 CHAC1 ASAP2 CFB SCARB2 HEBP2 THSD7A HOXC6 JAK1 CXCL1 CTSC REG1B VCL CFI ALCAM HNRNPA1 ZHX2 SEMA3A
C14orf132 MYOF MAF DAB2 ITIH5 NNMT SEMA3B MCAM PCK1 LMO2 DEFA5 MMRN1 SLC38A2 CHD9 SH3BP4 TNFSF10 APOA1 MEIS1 MUC16 RIN2 CCNG1 ANXA4 COL9A3 MBNL2 AKR1C3
PKD2 NELFCD GPR37 ADIPOQ MYO5C ASS1 PLEKHA1 MFAP4 FGG FHL1 MMD CSGALNACT1 MAL UCP2 MGP AKAP8 TBC1D16 THBD EVI2A TMCC1 SMARCA1 PAFAH1B1 SLC16A4 DBN1 IFI27
COL4A6 LAMA5 ARL6IP5 MMP10 EMCN EIF6 ABLIM3 ELK3 TWSG1 SGK1 PTPRM NRXN3 SOX17 PRDX3 PPP1R16B CTSZ PBX1 SH3BP5 NPR1 IFITM3 MECP2 RGCC NEDD9 CDA KYNU
GBP2 WNK1 GABRE TSPAN4 ST6GAL1 SETBP1 HHEX RPS27L IFNGR1 SLCO4A1 MFSD1 VTCN1 PPP1R1A ZFHX4 WDR45 ZNF467 ADGRG2 KHDRBS3 ADAM10 WASF1 FAM3C ABCB1 REG1A IGFBP1 ST6GALNAC5

Decreased expression (248):
LTF, RPS4Y1, HOPX, PSMD4, NFATC3, TUBB6, MSMB, PLBD1, PAK1, MYBPC1, DSP, CHI3L2, ALOX5AP, DNAJA3, COCH, GALNT12, NKX3-1, FGFR3, CYP1B1, CSTA, S100P, MT1M, NQO1, TARP, MMP9,
CCL5, PSIP1, RELB, ENC1, CTSH, MUC5B, FXYD3, CHEK2, PIR, AQP4, TFF3, RHOB, PFKL, CHST2, WNT5B, BEX1, GUCY2C, TUBB4B, UGCG, CST7, ABCC5, IKZF1, SLC44A4, RGS1, SFTPB,
NAMPT, SATB2, GALNT1, NOTCH1, CXCL5, FGR, LSP1, CHI3L1, PTPRZ1, CDH1, WDR7, CD3E, IL7R, PMP2, MARCHF3, IL2RG, CREB3L1, COG7, AGR2, TMEM38B, ZBTB18, TUBB2A, SFRP4, EPHB6, SFN,
MCM5, CD177, SELENOW, ST3GAL5, MYCL, AOC1, RUBCNL, GLO1, GPM6B, STK26, CTSE, WNT5A, MLPH, TUFT1, SORD, RAB25, CA2, TPSAB1, SFTPA2, DDX11, TLK2, CDH3, PTPRN2, FPGS, POLE2,
NPEPL1, COX7A1, RANBP1, EFHD2, APOC1, LRP4, PPP1R13B, ZNF267, BCAS1, DYNC1I1, PGC, MYBL2, CDC45, PSMB4, NEFH, PSPH, CIT, GGCT, ADD2, CENPU, XYLT1, IL2RB, DACT1, PRPS1, CEACAM6,
TMEM176A, DAPK1, SCNN1B, BIRC3, BIRC5, HEPH, CRLF1, ADCY2, MICAL2, VOPP1, ACTC1, WFDC1, NDRG2, GLOD4, FAM107A, NKG7, GCLC, TM9SF3, POLE3, PPIE, COMT, PKP1, PHLDA2, PLA2G5, MCM4,
DEFA4, LYPD3, GPR65, PITX3, GINS2, BMP4, LSM4, KRAS, MYL1, IL32, PRMT1, LAMP5, BATF3, COQ8A, BRCA1, BAG2, COTL1, PRODH, DRC9, MYO1F, USP18, EXPH5, VCAM1, TMEM176B, MFHAS1,
ITGB2, NT5DC2, TNFAIP6, CIB1, GPM6A, TIPIN, TUBB3, KRT5, ARG1, TNFAIP2, PSMD3, TSPAN8, ZNF274, KAT7, NRIP3, GPX2, STEAP3, GNPTAB, MT1E, ELF3, KCNN4, ENTPD3, PSMD8, SIVA1, PADI2,
IKBKE, SDC4, URM1, TESC, DCTD, SLC15A2, ATP8B4, MT3, S100A12, ZNF518A, TNFSF13B, VDAC3, YWHAE, AK1, NANOG, GFAP, CENPX, RFC3, FERMT2, NANS, GJA1, AHSP, FPR1, DLK1, HPGD,
EPHX1, TUBA4A, RRAGA, KIF18B, AQP3, BPI, BCL2A1, FOS, KLF2, NELL2, BLVRB, NCALD, MAN1C1, GSTM5, MED22, NEK4, TRIB2, NTRK2, ARL4A, COPS7A, CD82, BCL3, GAL

Link: https://ncbi.nlm.nih.gov/gene/9682
